Organism: Homo sapiens
Source: Harmonizome dataset CMAP Signatures of Differentially Expressed Genes for Small Molecules
Set type: small molecule perturbation
Association: gene-small molecule associations by differential expression of gene following small molecule perturbation
Measurement: gene expression by microarray

Increased expression (100):
PMAIP1 SNAP25 PIP5K1A HERPUD1 HYOU1 UBE2J1 AKAP17A ARHGEF2 MIS12 YIPF4 TTC38 DCTN2 FBXW7 CTBP2 GFPT1 MIR22HG PSPH PHGDH RNGTT ZFP36L1 TSC22D3 TMEFF1 SLC7A11 MAPK8IP3 KDM6A
BBS9 ZNF804A WIPI1 HSD17B1 RARA LDLR TRIB3 SARM1 AHNAK SEL1L SLC25A30 MTMR4 LRRK1 NUPR1 UBA7 ZNF165 PAQR5 SEC24D INSIG1 SCEL LGALS4 ASPHD1 CCNG2 PTN CRELD2
LZTFL1 DDIT3 AP1S1 CYB561 EIF2AK3 LOC157562 SDF2L1 UBXN8 CIB2 DNAJC12 ASNS CYP1B1 KCNS1 DDIT4 SLC33A1 BTRC DNAJB9 CHAC1 LRCH1 GLRA1 PDIA4 ENTPD7 FICD HSPA13 PALM
GLRX FKBP14 MTFR1 AGR2 DNAJC3 LRIF1 CDH15 CRISP2 MID1IP1 CREB3L2 TMEM50B CREM MANF MTCL2 VAMP4 CDC6 STC2 RPL13 GK DCTN1 PDE4D MXD4 SPTBN1 ZNF268 RPS6KB1

Decreased expression (98):
ACE ACSL5 ALPK1 ANKH ARHGEF16 ARID3A ARL15 BCAM BEX1 BIRC3 BNC1 BTF3P12 C1orf105 CCDC85C CDADC1 CDON CENPO CIDEB CLCA1 CLSTN3 CTC1 CUL9 CYTH1 DAGLA DGCR11
DLK2 EDAR ELSPBP1 EN2 EYA4 FAM184A FBXL7 GAL3ST4 GBA1LP GEMIN8 GNL3LP1 GPX2 H1-6 H2AC14 HDAC11 IL12RB1 IL1RAPL2 IL7 INCENP IREB2 IRF2BP1 ITPKA KCNN1 KDM8 LMTK1
LRRC61 MEGF8 MYH15 NACA2 NAG18 NDP NOCT OR2F1 P2RY6 PCBP4 PDE6B PDE6C PDK4 PHC1 POLR1HASP PROS1 PTK7 R3HCC1L RAB3IL1 RAPGEFL1 RNF126P1 RNF19A RPP25 SARS2 SCGB2A2
SIRT2 SLC12A7 SLC9A2 SMR3A SPTLC3 SULT1B1 TAOK1 TCTN2 TIAM2 TIGD6 TMEM212 TSC22D4 TSPAN2 TUT1 VEZT VGF VWA1 WNT10B XRCC3 YY2 ZNF214 ZNF428 ZNF76

Gene list: ciclosporin-4586
